Organism: Homo sapiens
Source: Harmonizome dataset DeepCoverMOA Drug Mechanisms of Action
Set type: drug perturbation
Association: gene-small molecule associations by differential expression of gene following small molecule perturbation
Measurement: protein expression by mass spectrometry

High expression (100):
PDE9A, CCDC34, MCRIP2, HIPK1, ZBTB45, FSIP2, HECW1, BCL2L12, IQCJ-SCHIP1, APOLTP, FRMD6, ANKRD46, TATDN2, ZMYND19, METTL22, PITX2, NEU3, ASB8, ZNF304, NSUN3, LSM11, UPRT, ZNF749, SNTA1, COL17A1,
SNX19, AZIN1, HIVEP1, GPRC5B, ZGRF1, COA5, FUT1, MRPL35, NRM, EHF, DEDD, DNAJC6, SLC10A4, FAU, MED8, ZNF729, IRAK2, SLC2A13, FASTK, CR2, GLB1L2, C6orf62, ZNF267, RAD52, RIPK4,
ZC3HAV1, HAUS7, TSLIG1, ZNF608, NOP16, LYST, NEBL, TMCO4, YAP1, TCOF1, BRF2, VPS37B, WASHC3, KDELR3, ARL16, PIAS2, TMEM131L, RFWD3, RPS4Y1, TOX2, CRIM1, RNF4, DDX11, ZNF655, NADK,
SPATA33, HOXA9, LRRC58, PRKCQ, CRYBG2, TIMM23, DCLRE1A, PTPRU, TADA2A, TRIM35, TENT5A, CST6, CKS2, AURKAIP1, GATC, SLX4, FBRSL1, GATD1, SCNM1, FUNDC1, ENTPD4, ERICH1, CNTLN, BORA, HAPSTR1

Low expression (99):
KIF26A, LMOD1, KLHL23, SPTBN5, PLEKHH2, PIP, ZNF654, CCDC102A, CES2, ZNF524, KSR1, ARHGEF28, PON3, CDKN1B, ACTBL2, H2AC18, SEZ6L2, TACSTD2, CLASP1, EVA1C, LRFN3, TAF1D, ATF6B, TMOD1, DPP8,
TLL2, PDE5A, PCSK6, FBF1, CEP70, C9orf72, FHIT, ROR1, KIAA1191, GPATCH3, SEPTIN7, PCGF3, OTX1, KLF4, MBP, R3HDM2, SASH1, HDAC8, FBXL15, CD82, OLFM2, MCFD2, VIM, TUFT1, BMP1,
NOL3, KLF3, METTL25, ZNF440, FIZ1, NRP1, ITGB8, ZNF888, MLX, RPP25, CSNK1G2, FBXO31, NDEL1, ADCY9, C1orf52, PPM1L, ATP6V0A1, FTL, IGFBP2, HSP90AA4P, SDHAF4, ZNF490, PLD1, RBL2, PLCL2,
TSPAN3, SHANK2, C1QTNF3, SAXO6, ZSWIM7, MFSD6, TMCC1, CDC42EP2, ANKRD16, PBLD, ARL4A, B4GALT3, HSH2D, CMTM4, HGFAC, CCDC97, KCNAB2, FKBP1A, QTGAL, PLEKHA3, RNASEL, GTF2A1, IMMT, BLOC1S6

Gene set: PF 04447943
Link: https://pubchem.ncbi.nlm.nih.gov/compound/137699113
